Nr1i3 hNR1I3 KI (in mNR1I3-/- background) mouse GSE40120 sample 3070
Mus musculus, Enrichr library Gene Perturbations from GEO

Study: GSE40120
Set type: genes differentially expressed after knockdown, knockout, mutation or overexpression of the named gene
Resource: http://www.ncbi.nlm.nih.gov/geo/

Up-regulated or higher (279):
Alas2 Nudt7 Hsd3b7 Hyi Abcb4 Cat Oaf Casp6 Eci2 C8a Bmyc Fabp1 Bnip3 Gys2 Cyp4a14 Rdh9 Klkb1 Hal Enpep Mtarc1 Il1rap G0s2 Gnat1 Gamt Pnpla7
Gck Lad1 Rmnd5a Dsp Susd4 Srebf1 Pcyt2 Ass1 Ttc39c Cyb561 Ces1e Aox3 Elovl5 Acaa1b Hgfac Ddhd2 Mgll Tstd1 Sardh Apob Acot1 C9 Nat8 Cyp4f14 Hmgcs1
Cyp2c39 Gdpd3 Ehhadh Idi1 Ldha Cyp8b1 Slc12a7 Ephx2 Clpx Hadha Gpam C1s1 Ugt3a1 Igf1 Rnf103 Tsc22d1 Dmbt1 Sirt3 Cideb Cebpa Foxq1 Bcl6 Cxxc5 Tent5c Acy3
Acaa2 Igfals Mpdz Col18a1 Pm20d1 Fxyd1 Paics Fabp5 Vnn1 Apoc2 Abca8a Pbld1 Mcm10 Rdh16 Rtn4 Tars1 Clec2d Ugt3a2 Scd1 Ugt2a3 Phlda1 Obp2a Aspdh Comt Glul
Acacb Dexi Nsdhl Gde1 Rgs16 Rab30 Mtif2 Abhd1 Adh4 Crot Hsdl2 Pigr Acad11 Etfdh Lonp2 Egfr Hmgcs2 Hsd3b2 Rhbg Rhou Pex11a Decr1 Adipor2 Ndufaf1 Cldn2 Nnt
Cyp7b1 Iigp1 Socs3 Amdhd1 Notum Asic5 Itih3 Lgals4 Hsd3b6 Hamp2 Arsa GM3601 Ak4 Slc27a2 Hsd17b6 Itih2 Slc25a22 Vps37a Prodh2 Cyp4v3 Ropn1l Hes6 Pllp F11 Mmd
Slc2a2 Acsl1 Klf10 Lgals8 Mvd Adi1 Ceacam1 Asgr2 AI464131 L3hypdh Lrp1 Lrpprc Rps6ka1 Scap Fbp1 Casp8 Akap1 Hsd17b4 Ren1 Plin5 Slc25a20 Uox Chac1 Cyp4a10 Amacr
Tlcd2 Dpyd H2-Q7 Sult1b1 Nrep Cpox Inhbe Oplah Pglyrp2 Cyp2c38 Tfpi2 Iah1 BC089597 Ddx59 Hsd3b5 Haao Ech1 Ppara Ces3b Anxa11 Serpina3n Plpp3 Ang Grpel2 Acot12
Cmtm6 Extl1 Ppp1r3c Pbld2 Cxcl1 Fasn Gm3579 Rnase4 Pank1 Qpct Slc17a2 Slc16a2 Dnajc12 Plin2 Paqr7 Acox1 Slc38a3 Acss2 Gpr146 Trp53inp2 Fitm1 Carmil1 Spns2 Cfhr2 Acat1
GM19491 Rnase2a Cyp2d26 Me1 Oat Sdr42e1 Snx17 Cpt1a Eif2s3y Cyp2c23 Dedd2 Saa4 Hadh Cadm4 Slc22a7 Ocel1 Phyh Scarb1 Ctse Enpp5 Rab5c Aacs Gulo Tmem19 Mid1ip1
Bhmt Eppk1 Slco1a1 Zscan26 Pipox Lpin1 Abhd14b BC024137 Acsm3 Retsat Bcl7c Keg1 Hnrnph2 Pex26 Scara5 Zfp395 Chdh Tkfc Macrod1 Serpina12 Gm8615 Gcdh Hamp Hao1 Cryz
Pklr Tob1 Acads

Down-regulated or lower (321):
6430706D22Rik, 6820431F20Rik, Abcc2, Abcc3, Ackr3, Acnat2, Adhfe1, Adss1, Agl, Agxt, Ahr, Akr1b1, Akr1b7, Akr1d1, Alas1, Aldh1a1, Aldh1a7, Alg5, Ammecr1l, Amy1, Ankrd33b, Anpep, Por, Arl6ip5, Atg7,
Aurka, BC021614, Birc5, Bkgd, Bpnt1, C1galt1, Ca8, Caskin2, Cbr1, Ccl9, Ccn4, Ccna2, Ccnb1, Ccnb2, Ccnd1, Cdc20, Cdc34, Cdca3, Cdca5, Cdk1, Cdk18, Cdkn2c, Cds2, Cenpa, Cenpk,
Cenpq, Cers2, Ces1d, Ces2a, Ces2c, Chaf1b, Chrdl2, Ckap2, Ckap5, Cks1b, Clptm1l, Cnmd, Coq8b, Cpe, Cpne3, Cstf3, Cyb5a, Cyp17a1, Cyp1a2, Cyp26a1, Cyp2a5, Cyp2b10, Cyp2c29, Cyp2c37, Cyp2c50,
Cyp2c54, Cyp2c55, Cyp2c65, Cyp39a1, Cyp3a41b, Cyp4f15, D17H6S56E-5, Dad1, Dct, Ddit4, Derl3, Dhrs7, Dio1, Dusp1, Dusp6, Dysf, E2f6, E2f8, Ect2, Edem2, Egln3, Entpd5, Ephx1, Erbb3, Ercc3,
Fads1, Fdx1, Fez2, Fhit, Fmo5, Fst, Gadd45a, Gadd45b, Gatm, Gdf15, Ginm1, Glrx, Gm10269, Gm13363, Gm2a, Gm6788, Gm8203, Gmnn, Gpx7, Gsta1, Gsta2, Gsta3, Gsta4, Gstm1, Gstm2,
Gstm3, Gstt1, Gstt3, Gsr, H2ac23, H2ax, H2az1, Hmgb2, Hmmr, Hsd17b13, Hspa1b, Hspa5, Hspb1, Htatip2, Hyou1, Icam1, Idh2, Ifi27l2b, Igfbp1, Ikbke, Inmt, Irs1, Itpr1, Jun, Katna1,
Kcnk1, Kif20a, Krt18, Krt4, Krt8, Kyat3, Lamtor1, Larp1b, Lcn2, Lect2, LOC100504949, LOC630855, Lpl, Lratd1, Lsm10, Mad1l1, Mbl2, Mcm2, Mcm4, Mcm5, Mcm6, Mcm7, Meig1, Mesd, Mical1,
Mki67, Atr, Mpeg1, Mrap, Msh6, Mt2, Nadk, Ncald, Ncapd2, Ndrg1, Nebl, Nedd9, Nherf1, Nkiras1, Noct, Nomo1, Nqo2, Nr1i3, Nrg4, Nuf2, Orm3, Ormdl3, P2rx4, Papss2, Pbk,
Pcna, Pde4b, Pdia4, Peg3, Pgap2, Pgd, Picalm, Pla2g12a, Pla2g6, Plk1, Plk3, Pnliprp1, Pola1, Pole, Pon3, Ppl, Ppp1cc, Ppp4r1, Prg4, Prom1, Prss8, Prune1, Ptgr1, Ptp4a1, Pttg1,
Rapgef4, Rarb, Rbbp8, Rbp1, Retreg1, Rpl22l1, Rpn1, Rpn2, Rps5, Rrm2, S100a10, S100a11, Sar1b, Sdc4, Sdf2l1, Sec11c, Sec61a1, Sec61g, Selenbp1, Selenoh, Serpina6, Setd4, Setdb1, Sgk1, Sgpl1,
Shcbp1, Slc13a2, Slc15a4, Slc22a1, Slc23a1, Slc23a2, Slc25a37, Slc25a51, Slc29a1, Slc35b1, Slc38a2, Slc50a1, Slco1a4, Smc2, Smc4, Smpd2, Smpd3, Sprr1a, Spryd7, Srm, Srxn1, Ssr1, St3gal1, Stbd1, Stk25,
Stmn1, Stt3b, Sult1c2, Sult1d1, Sult1e1, Sult3a1, Tagln2, Tcf19, Tex52, Tfrc, Tgds, Tgfbr2, Tgm2, Thrsp, Tie1, Timm8a1, Tk1, Tm6sf2, Tmed3, Tmem106b, Tmem53, Tmprss2, Tmx1, Tnfaip2, Tnfrsf12a,
Tnfrsf19, Tpm1, Tpm4, Trim24, Tsku, Ttk, Tuba1b, Tuba8, Tubb2a, Tubb5, Tubb6, Txndc5, Ube2c, Ugt2b1, Ugt2b34, Ugt2b37, Uhrf1, Upp2, Vps37b, Rad51, Ybx3
